Organism: Homo sapiens
Source: Enrichr library LINCS L1000 Chem Pert
Set type: genes differentially expressed after treatment with a drug or compound
Resource: https://clue.io/

Up-regulated or higher (48):
APOF, ARHGAP12, BATF, BNIP3, CBFA2T2, CDHR1, CEP104, CHMP6, CLEC16A, CLTA, CTRB2, DICER1, GJB3, HSPA13, HTR3A, HTR5A, IL12A, IL17RC, ITGA2B, ITPK1, KCNK7, LAMB4, LRTM1, MAGOHB, MAPKBP1,
NAXD, NOTCH1, NOX1, NPEPL1, NR4A3, NRG1, PKLR, PODNL1, PPFIBP2, PPIA, PTK2B, REEP4, RHOV, RNF34, SKP1, SLC26A1, SMYD3, SPIDR, SYNGR3, TADA3, TMEM258, XK, ZNF586

Down-regulated or lower (26):
- ABCA6 (ATP binding cassette subfamily A member 6)
- ADGRE5 (adhesion G protein-coupled receptor E5)
- AKR1C1 (aldo-keto reductase family 1 member C1)
- BLK (BLK proto-oncogene, Src family tyrosine kinase)
- BRD4 (bromodomain containing 4)
- CALU (calumenin)
- CCDC40 (coiled-coil domain 40 molecular ruler complex subunit)
- CEP83 (centrosomal protein 83)
- CNOT6 (CCR4-NOT transcription complex subunit 6)
- COPB2 (coat protein complex I subunit beta 2)
- CPA2 (carboxypeptidase A2)
- CRIPT (CXXC repeat containing interactor of PDZ3 domain)
- CRYZ (crystallin zeta)
- CTNNA1 (catenin alpha 1)
- DDR1 (discoidin domain receptor tyrosine kinase 1)
- EAF2 (ELL associated factor 2)
- EHD1 (EH domain containing 1)
- EIF1AX (eukaryotic translation initiation factor 1A X-linked)
- EXTL1 (exostosin like glycosyltransferase 1)
- FASTKD2 (FASTK mitochondrial RNA regulator 2)
- GPR161 (G protein-coupled receptor 161)
- NIPSNAP1 (nipsnap homolog 1)
- PAK4 (p21 (RAC1) activated kinase 4)
- PLCB3 (phospholipase C beta 3)
- TRAPPC6A (trafficking protein particle complex subunit 6A)
- ZNF451 (zinc finger protein 451)

Gene set: CPC007 VCAP 6H-ncgc00188530-01-10.0
